Organism: Homo sapiens
Source: Harmonizome dataset Tahoe Therapeutics Tahoe 100M Perturbation Atlas
Set type: drug perturbation
Association: gene-drug perturbation associations by differential expression of gene following drug perturbation
Measurement: gene expression by RNA-seq

Increased expression (100):
- GRAMD1B (GRAM domain containing 1B)
- PM20D1 (peptidase M20 domain containing 1)
- EEF2 (eukaryotic translation elongation factor 2)
- TXNRD1 (thioredoxin reductase 1)
- FAM107B (family with sequence similarity 107 member B)
- MYH9 (myosin heavy chain 9)
- DYNC1H1 (dynein cytoplasmic 1 heavy chain 1)
- MT2A (metallothionein 2A)
- HNRNPA1 (heterogeneous nuclear ribonucleoprotein A1)
- PLOD2 (procollagen-lysine,2-oxoglutarate 5-dioxygenase 2)
- MACF1 (microtubule actin crosslinking factor 1)
- PLEC (plectin)
- RUNX1 (RUNX family transcription factor 1)
- PABPC1 (poly(A) binding protein cytoplasmic 1)
- HSPA8 (heat shock protein family A (Hsp70) member 8)
- AKAP12 (A-kinase anchoring protein 12)
- APP (amyloid beta precursor protein)
- CCL5 (C-C motif chemokine ligand 5)
- STAT3 (signal transducer and activator of transcription 3)
- TPM3 (tropomyosin 3)
- ITGB1 (integrin subunit beta 1)
- GALNT2 (polypeptide N-acetylgalactosaminyltransferase 2)
- MYOF (myoferlin)
- SPTBN1 (spectrin beta, non-erythrocytic 1)
- FLNA (filamin A)
- BRD2 (bromodomain containing 2)
- NEDD4L (NEDD4 like E3 ubiquitin protein ligase)
- NFE2L2 (NFE2 like bZIP transcription factor 2)
- HSP90AB1 (heat shock protein 90 alpha family class B member 1)
- LANCL1 (LanC like glutathione S-transferase 1)
- HIVEP2 (HIVEP zinc finger 2)
- STC2 (stanniocalcin 2)
- CYP1B1 (cytochrome P450 family 1 subfamily B member 1)
- RPL3 (ribosomal protein L3)
- SVIL (supervillin)
- SFTPA2 (surfactant protein A2)
- TRIO (trio Rho guanine nucleotide exchange factor)
- PDE4D (phosphodiesterase 4D)
- UBR5 (ubiquitin protein ligase E3 component n-recognin 5)
- GPRC5A (G protein-coupled receptor class C group 5 member A)
- AGO2 (argonaute RISC catalytic component 2)
- USP36 (ubiquitin specific peptidase 36)
- B2M (beta-2-microglobulin)
- CYP24A1 (cytochrome P450 family 24 subfamily A member 1)
- EEF1A1 (eukaryotic translation elongation factor 1 alpha 1)
- LOC112694756 (uncharaterized LOC112694756)
- SAMD4A (sterile alpha motif domain containing 4A)
- NAMPT (nicotinamide phosphoribosyltransferase)
- PFKFB3 (6-phosphofructo-2-kinase/fructose-2,6-biphosphatase 3)
- PRRC2A (proline rich coiled-coil 2A)
- NTN4 (netrin 4)
- CSNK1A1 (casein kinase 1 alpha 1)
- FGB (fibrinogen beta chain)
- SMAD3 (SMAD family member 3)
- APLP2 (amyloid beta precursor like protein 2)
- ACTN1 (actinin alpha 1)
- FLNB (filamin B)
- CRIM1 (cysteine rich transmembrane BMP regulator 1)
- BNIP3L (BCL2 interacting protein 3 like)
- PDE10A (phosphodiesterase 10A)
- PPP4R3A (protein phosphatase 4 regulatory subunit 3A)
- CYTH1 (cytohesin 1)
- STC1 (stanniocalcin 1)
- P4HB (prolyl 4-hydroxylase subunit beta)
- NDRG1 (N-myc downstream regulated 1)
- SRRM2 (serine/arginine repetitive matrix 2)
- NFAT5 (nuclear factor of activated T cells 5)
- ANKRD11 (ankyrin repeat domain 11)
- SF3B1 (splicing factor 3b subunit 1)
- TBC1D8 (TBC1 domain family member 8)
- ARIH1 (ariadne RBR E3 ubiquitin protein ligase 1)
- PRRC2C (proline rich coiled-coil 2C)
- ATP11A (ATPase phospholipid transporting 11A)
- FAT1 (FAT atypical cadherin 1)
- BASP1 (brain abundant membrane attached signal protein 1)
- HLA-B (major histocompatibility complex, class I, B)
- NUMA1 (nuclear mitotic apparatus protein 1)
- CFLAR (CASP8 and FADD like apoptosis regulator)
- NR3C1 (nuclear receptor subfamily 3 group C member 1)
- NR4A2 (nuclear receptor subfamily 4 group A member 2)
- IGF1R (insulin like growth factor 1 receptor)
- ARHGAP26 (Rho GTPase activating protein 26)
- COPA (coat protein complex I subunit alpha)
- EIF4G1 (eukaryotic translation initiation factor 4 gamma 1)
- HNRNPU (heterogeneous nuclear ribonucleoprotein U)
- ASPH (aspartate beta-hydroxylase)
- SFPQ (splicing factor proline and glutamine rich)
- PFKP (phosphofructokinase, platelet)
- USP37 (ubiquitin specific peptidase 37)
- UBR4 (ubiquitin protein ligase E3 component n-recognin 4)
- PPP1R15A (protein phosphatase 1 regulatory subunit 15A)
- PTP4A1 (protein tyrosine phosphatase 4A1)
- TNIP1 (TNFAIP3 interacting protein 1)
- EFNA1 (ephrin A1)
- ARID1A (AT-rich interaction domain 1A)
- EIF4A1 (eukaryotic translation initiation factor 4A1)
- MIDEAS (mitotic deacetylase associated SANT domain protein)
- TIPARP (TCDD inducible poly(ADP-ribose) polymerase)
- FNDC3B (fibronectin type III domain containing 3B)
- KCMF1 (potassium channel modulatory factor 1)

Decreased expression (100):
- TMSB10 (thymosin beta 10)
- ROBO2 (roundabout guidance receptor 2)
- ERO1A (endoplasmic reticulum oxidoreductase 1 alpha)
- HSPA5 (heat shock protein family A (Hsp70) member 5)
- VIM (vimentin)
- THSD4 (thrombospondin type 1 domain containing 4)
- GAPDH (glyceraldehyde-3-phosphate dehydrogenase)
- PTMA (prothymosin alpha)
- TPT1 (tumor protein, translationally-controlled 1)
- VCL (vinculin)
- S100A6 (S100 calcium binding protein A6)
- RPS24 (ribosomal protein S24)
- CXCL8 (C-X-C motif chemokine ligand 8)
- HMGA2 (high mobility group AT-hook 2)
- FTL (ferritin light chain)
- RPS25 (ribosomal protein S25)
- RPLP1 (ribosomal protein lateral stalk subunit P1)
- RPL35A (ribosomal protein L35a)
- SEMA3A (semaphorin 3A)
- MKLN1 (muskelin 1)
- GNAS (GNAS complex locus)
- RAD51B (RAD51 paralog B)
- RPS21 (ribosomal protein S21)
- HMGA1 (high mobility group AT-hook 1)
- EFNA5 (ephrin A5)
- SCD (stearoyl-CoA desaturase)
- CLDN1 (claudin 1)
- AK1 (adenylate kinase 1)
- DEK (DEK proto-oncogene)
- OSMR (oncostatin M receptor)
- SUPT3H (SPT3 homolog, SAGA and STAGA complex component)
- RPL34 (ribosomal protein L34)
- NEGR1 (neuronal growth regulator 1)
- HSP90AA1 (heat shock protein 90 alpha family class A member 1)
- SRGAP1 (SLIT-ROBO Rho GTPase activating protein 1)
- ECT2 (epithelial cell transforming 2)
- IER3 (immediate early response 3)
- EGR1 (early growth response 1)
- RPS6 (ribosomal protein S6)
- RPS27A (ribosomal protein S27a)
- MYL12A (myosin light chain 12A)
- RPS5 (ribosomal protein S5)
- RPS23 (ribosomal protein S23)
- NQO1 (NAD(P)H quinone dehydrogenase 1)
- DOCK4 (dedicator of cytokinesis 4)
- HP1BP3 (heterochromatin protein 1 binding protein 3)
- ZBTB20 (zinc finger and BTB domain containing 20)
- PTPN12 (protein tyrosine phosphatase non-receptor type 12)
- PCED1B (PC-esterase domain containing 1B)
- HMGB1 (high mobility group box 1)
- MSRB3 (methionine sulfoxide reductase B3)
- RPL9 (ribosomal protein L9)
- RPS16 (ribosomal protein S16)
- NABP1 (nucleic acid binding protein 1)
- MYL12B (myosin light chain 12B)
- NUCKS1 (nuclear casein kinase and cyclin dependent kinase substrate 1)
- COTL1 (coactosin like F-actin binding protein 1)
- RPS20 (ribosomal protein S20)
- RPL26 (ribosomal protein L26)
- DHRSX (dehydrogenase/reductase X-linked)
- AHNAK (AHNAK nucleoprotein)
- MAML3 (mastermind like transcriptional coactivator 3)
- ATP5F1B (ATP synthase F1 subunit beta)
- RPS19 (ribosomal protein S19)
- RPL31 (ribosomal protein L31)
- USP34 (ubiquitin specific peptidase 34)
- RPL12 (ribosomal protein L12)
- ARPC2 (actin related protein 2/3 complex subunit 2)
- MORF4L1 (mortality factor 4 like 1)
- TFPI (tissue factor pathway inhibitor)
- IGFBP4 (insulin like growth factor binding protein 4)
- PITPNC1 (phosphatidylinositol transfer protein cytoplasmic 1)
- RPL32 (ribosomal protein L32)
- SSR2 (signal sequence receptor subunit 2)
- TAS2R14 (taste 2 receptor member 14)
- TPM4 (tropomyosin 4)
- RPS15 (ribosomal protein S15)
- RPLP2 (ribosomal protein lateral stalk subunit P2)
- NEMF (nuclear export mediator factor)
- STARD4 (StAR related lipid transfer domain containing 4)
- RTN4 (reticulon 4)
- CCDC7 (coiled-coil domain containing 7)
- THBS1 (thrombospondin 1)
- DIAPH3 (diaphanous related formin 3)
- CAMK1D (calcium/calmodulin dependent protein kinase ID)
- LGALS1 (galectin 1)
- CFAP73 (cilia and flagella associated protein 73)
- SMC4 (structural maintenance of chromosomes 4)
- UBE2V1 (ubiquitin conjugating enzyme E2 V1)
- DENND4A (DENN domain containing 4A)
- ARHGEF28 (Rho guanine nucleotide exchange factor 28)
- BABAM2 (BRISC and BRCA1 A complex member 2)
- MAP4 (microtubule associated protein 4)
- DMD (dystrophin)
- GARS1 (glycyl-tRNA synthetase 1)
- RPL36AL (ribosomal protein L36a like)
- PRR16 (proline rich 16)
- NHSL1 (NHS like 1)
- FBXL2 (F-box and leucine rich repeat protein 2)
- MCTP1 (multiple C2 and transmembrane domain containing 1)

Set: TAK-733_NCI-H2030
TAK-733 perturbation in NCI-H2030 cell line (Tahoe Therapeutics)
